# CPC012 A375 6H-BRD-K69406317-10.0

Organism: Homo sapiens
Source: Enrichr library LINCS L1000 Chem Pert
Set type: genes differentially expressed after treatment with a drug or compound
Resource: https://clue.io/

Up-regulated or higher (14):
ADH5, ATP5F1D, ATP6V0E1, C2CD5, C5, CNTN1, CYP2W1, DCAF11, DOCK6, HSD17B11, MNAT1, NOTCH1, PTK2B, RPA2

Down-regulated or lower (3):
NHLRC2, ZNF821, ZNF862
